Gene list: BC-43-JW95_0.1uM
Species: Homo sapiens
Database: Harmonizome dataset NIBR DRUG-seq U2OS MoA Box Gene Expression Profiles
Description: Dose=0.1uM, Phenylalanine (Novartis, 6140)
Link: https://pubchem.ncbi.nlm.nih.gov/compound/6140
Set type: drug perturbation
Association: gene-drug perturbation associations by differential expression of gene following drug perturbation
Measurement: gene expression by RNA-seq

Increased expression (100):
PPDPF, RHOG, TRIM56, PFN1, PEF1, ADRM1, GRINA, TINAGL1, CDC20, LMNA, MAPK12, LGALS3BP, VPS28, IMPDH2, SNRPB, PRAF2, TBCB, PKIG, POLR2I, NSMCE1, CST3, RPS15, PPP1R13L, MLF2, TRAPPC1,
KRT17, UBTF, BCAR1, PTPRA, PTMS, HMGXB4, EIF5AL1, PRR11, BAG6, ARHGEF25, PELP1, PGP, UBA1, FAAP20, RPP21, SSC4D, FADS2, TGFB1I1, TNNI3, PAFAH1B3, PPP4C, PHLDB1, CAVIN1, HSPB1, CTSD,
PLEC, KEAP1, PRPF8, RPL31, NCSTN, C1orf198, CORO1B, SAPCD2, UBL7, COX8A, PTOV1, M6PR, NELFB, FBXW5, MAF1, HDIP1, SLC3A2, UCK2, HMGA1, WASF2, SEC61A1, PSMB6, MFAP2, IDH3G, PMEPA1,
GPC1, YIF1A, FAM193B, CADM4, AXL, TYK2, THOC6, TSPAN17, UBXN1, SRMS, LPCAT4, RPL37A, MKLN1, RAB8A, CALR, GOLGA8A, TIMP1, GALE, SPOP, HDGFL2, UBE2C, ANAPC5, COPZ1, CAPNS1, PCOLCE

Decreased expression (175):
RPS12, RPL12, RPS17, SAC3D1, RPL11, LAMTOR5, TPT1, GPX1, ATP6AP1, RPS20, MRPL20, RPL13A, ALDH3A2, RPL7A, SYNCRIP, CHCHD2, RPL27A, NME1-NME2, CMTM3, MRM2, MRPL13, MRPL21, RPS23, ADI1, RPL10A,
NDUFAF8, RPS27A, AKR7A2, RPL9, SRSF2, RSL24D1, SUGT1, STAMBP, NFKBIA, ACTG1, PLPP4, PGK1, MRPS23, NPM1, CDK2AP1, TXNL4A, ST20-MTHFS, PRKRA, JPT1, DDTL, DYNLL1, PITHD1, RPS4X, COX7A2, STMN1,
PSMB1, ZCCHC17, BYSL, MRPL53, CNOT10, KIAA1671, DUT, RNF7, COPRS, DAB2, COA3, RPL23, TRIR, C8orf76, RPL34, PXMP2, NAA50, RPL29, RAB32, RBX1, COMMD5, IDI1, UQCRH, SNX18, PET117,
COX14, UQCRQ, TGFBI, SNRPC, TMED7, UQCC2, ARPP19, INAFM2, GOSR1, RPS10, PFN2, VTI1B, ZNF473, VPS53, ZC3H15, RPL4, ZC3HAV1, ACACA, DPM1, SRPRB, CNN3, CWC25, GPATCH2L, SRP9, ZIM3,
SLC25A13, RTL8B, MKKS, SIVA1, RPL8, POP7, BTN3A3, RPL27, ATP5PF, ATP5MC3, TXN2, CNIH1, CREM, C1orf122, MPHOSPH6, RPS16, RTF2, TWF1, UNC50, ADORA2B, HNRNPLL, RPL5, MRPS6, TUBA1B, SELENOH,
CLPTM1L, MDH2, SURF2, COMMD6, ARPC1A, RPL32, ORC3, RPSA, RPLP0, ANAPC11, GNPDA1, UBE2E3, SRP54, RPL7, HDAC1, CDKN3, HSBP1, CAV1, TMEM98, PRDX1, SMIM10L1, APPBP2, RBPJ, CHCHD1, OSER1,
PRAME, TOMM5, OCIAD2, MAP1LC3B, CALM2, UBAC1, CDPF1, DBI, DIP2B, RPL30, VGF, MFF, CCDC47, UBE2N, HADH, CHST14, SAV1, MCRIP1, NBEAL1, UBE2D3, SELENOT, BCCIP, CAP1, KRT34, ARHGEF7
